# ALMS1

Organism: Homo sapiens
Source: Harmonizome dataset LINCS L1000 CMAP CRISPR Knockout Consensus Signatures
Set type: gene perturbation
Association: gene-gene associations by differential expression of gene A following perturbation of gene B
Measurement: gene expression by L1000 assay

Alstrom syndrome protein 1. This gene encodes a protein containing a large tandem-repeat domain as well as additional low complexity regions. The encoded protein functions in microtubule organization, particularly in the formation and maintanance of cilia. Mutations in this gene cause Alstrom syndrome. There is a pseudogene for this gene located adjacent in the same region of chromosome 2. Alternative splice variants have been described but their full length nature has not been determined. [provided by RefSeq, Apr 2014] (NCBI Entrez Gene Database, 7840)

Increased expression (249):
SCGB2A1, GNA11, S100A4, RXRA, MLPH, TIMP3, LGR5, ERBB3, MECOM, SMC1A, NXN, CNPY3, TPSAB1, ESR1, APOD, SPRED2, PRPF8, AKR1C1, RRBP1, ARID1A, FOXO4, COLEC12, SEMA3C, AKR1C2, IGFBP6,
PER3, EPHX1, MN1, MET, FIS1, IPO13, EIF4H, PFKM, CTBP2, PPL, ECM1, UBA1, SYNE3, AKR1B1, MAGED1, AKAP8L, COL4A5, TMC5, NVL, RERE, AUTS2, NPIPA1, EIF4G3, GATA2, KANK2,
CLU, SIX1, HOXB2, KAZN, LCN2, CEACAM6, RBFOX2, SPRY1, NUMA1, SCGB1D2, PEG10, KIAA0930, DPT, AZGP1, RAPSN, MYO10, STK38, CD9, RBCK1, OGDH, SKIC2, TNFAIP2, ACADVL, PRTN3, ELN,
CP, PLD3, CHAC1, DEGS1, FBLN1, AKR1C3, PIAS3, SETD5, STK39, FBN2, AP3D1, MPRIP, COL4A6, ADAMTS1, CLGN, CSNK1E, SMARCA4, REEP1, MYOF, SRRM2, MICAL1, PCP4, INPPL1, ELANE, EXPH5,
KMT5B, FGFR1, UBR4, CELSR1, PKD1P1, AZU1, PILRB, LOXL1, PPP1R3C, ILF3, EDNRA, SLC14A1, SEPTIN10, TRRAP, EIF3B, SON, ABHD17A, SLIT2, NEAT1, CXCL10, TNS3, NOTCH2NLA, GNAS, PERP, SMTN,
TENT4A, NPIPB3, SETBP1, MID1, COG7, MEIS1, GTF3C1, SMARCC2, CRTAC1, PAFAH1B1, DHX30, BCHE, NKTR, RPA1, SEC16A, ZKSCAN1, IDO1, TCF4, HLA-B, KLC1, PDXDC1, ATP2B4, ARHGEF12, NFATC3, CPSF1,
CFTR, KMT2A, TACC2, CDC20, AKAP9, ABCB6, KANK1, HDLBP, SOX17, BMS1, TTC3, FUS, CUEDC1, APLP2, CFD, ACIN1, DOCK9, HUWE1, GCLC, MFAP2, CRISP3, MLEC, CYB5R3, CDK5RAP3, WIZ,
DGS2, SYT17, PRDX2, PKD2, FZD10, CXCL9, LRIG1, PPP3CA, IGF2R, COL1A2, TSPAN12, SPRY4, RAB5B, LRP5, CFB, PXN, EGFL6, ARAP1, LRP4, DPP4, STC1, EML3, IGLL1, MAP7, ADGRF5,
KIDINS220, PTK2B, SPG7, FAM149A, INPP5A, ANKRD17, EPB41L2, ESPL1, MAD1L1, COL9A2, AK1, ADARB1, CLDN4, NUPR1, PRKD2, EHMT2, SUN1, RCAN2, EHD3, TULP3, AGAP1, CDC34, AKT1, ACSL5, KEAP1,
PTPN13, PLCB1, DCLK1, YKT6, NID2, LMNB2, RIPK4, PSMD2, EML1, MMP2, MTMR3, BCR, SMARCA1, ABCG1, SRRT, KLK11, RPRD2, MSX1, ID1, NSD2, TBC1D16, ZC3H11A, NIT1, PI4KA

Decreased expression (250):
CHP1, CA2, AK4, ALCAM, SELL, MT1F, EVI2A, EIF5A, SAMSN1, THBS1, KCNJ16, LGALS13, ANXA1, RCN2, TFRC, PITX3, MMD, ISG20, MT1H, MT1X, GLIPR1, SKIC8, RPA3, HS2ST1, DNAJC6,
LY96, MDFIC, CDH2, EGR2, NDUFB5, ATF3, LXN, RCAN1, TIMM9, MT1HL1, PADI2, LEPROT, ARPC5, CCN2, DAXX, PPIF, CXCL8, TXNDC9, TFPI, RGS4, CAPZA2, PPBP, RNF167, MARCKS, NNMT,
CRABP1, MARCKSL1, HSPD1, GOLT1B, CHI3L2, CNIH1, LSM5, NPY1R, IL6ST, MT2A, CYB5R4, FABP7, HIGD1A, HSBP1, TSPYL5, SELENOF, RUBCNL, ARID4A, CD52, DOK5, ZFAND1, HOPX, SLC4A4, EAPP, RBM34,
NFKBIE, SLC5A6, MS4A1, CMPK1, TMEM38B, GMFB, BBOX1, GATM, ERGIC2, JPT1, HMGCS2, CEMIP, FYB1, BAALC, CD27, HOMER1, GPR137B, CRIPT, IMPA1, SGK1, GSTM3, EIF3M, LYPLA1, SERPINA3, NUP37,
COQ10B, SATB2, MT1E, SRPRB, BEX3, SCRG1, SH3GLB1, GABRP, PLK1, MCL1, MT1G, CHPT1, PRKACB, ZNF226, VNN2, S100A10, CGRRF1, MRPL13, HSPA1A, TAGLN2, ADPRM, BCL2A1, RSL24D1, COX5A, H2AC6,
THBS2, ETFA, SGPP1, SULT1B1, HSPA2, FABP5, LCP1, TMEM176A, MT1M, GUCY2C, SNRPG, GGH, PEX2, GOLGA7, ACYP2, RPL26L1, VAMP8, BTG3, GCH1, CBFB, RRAS2, ELOVL2, TMED5, MYO1C, COTL1,
C1QBP, RAB8B, POLE2, TMT1A, ITGAV, UNC45A, FGF1, PLSCR4, MED7, PRPS2, SPATA2L, DCK, GTF2B, DIO2, DNAJB9, MRPL19, TMEM9B, LMCD1, MAT2B, EIF5, NAT1, SMYD2, GTF2E1, PDE4B, ZNHIT3,
ATP5MC3, MCTS1, PLGRKT, DNAJB4, PTEN, CMC2, PEG3, KYAT3, ACAA1, OSTM1, MRPS33, GPR183, BEX4, TM4SF1, SLC35A3, NAB1, CD59, GNG5, ALG5, TOX, MCUB, ATOX1, CD53, COX7A2, HSPE1,
SCAMP1, RIPK2, SAT1, FGFR3, REG1A, PPP1R16B, NDN, ARHGAP15, EGR3, UPP1, CLCA1, PDZK1IP1, CCNE2, ADAT1, CKS2, COMMD8, SLC25A14, ATG5, P2RX5, CEP15, KRT8, H1-4, NPHS2, PMP2, BAMBI,
SERPINA1, GABARAPL2, HAT1, HHEX, CYP1B1, VAPA, ZMAT3, BIRC3, RASSF2, NPR3, CDC42SE1, CXCL12, XRCC4, EIF2S1, S100P, DR1, PLOD2, S100A7, CAST, PSMA5, SELENOT, PTS, UQCRH, RNASE6, TNFAIP3

Link: https://ncbi.nlm.nih.gov/gene/7840
